Organism: Homo sapiens
Source: Enrichr library LINCS L1000 Chem Pert
Set type: genes differentially expressed after treatment with a drug or compound
Resource: https://clue.io/

Up-regulated or higher (56):
ABI2 ACKR4 ACTL7A ADA ADD3 AGL AOX1 APOE ARPC2 ASCL1 ASMT ATP2B1 BAIAP3 C1QL1 CA3 CALCRL CAPG CASC3 CCDC177 CCL2 CFLAR CHN2 CLCNKB CYP2A7P1 DCAF6
DDB2 DEFB1 DGCR6L DNAH3 DSTNP2 EPHA3 ETV2 FBXO24 FGA GNG5 GNL3L HDGFL3 HEMK1 HESX1 KAZALD1 KCTD14 LCN2 LHCGR LOXL1 MSX1 NCK2 ORC1 PCMT1 PIN1P1 PSG3
PSMB10 RTN3 SPAG7 SYNE2 TBC1D1 UBQLN2

Down-regulated or lower (79):
ARHGDIB, FOLH1, ADAM18, AGRN, PHC1, ERG, DDX18, STAT5B, ITGB5, ZNHIT2, ATP6V1D, ANKRD36BP2, CHAT, KIFBP, GMIP, PTPRC, TIMM17B, ZNF783, OXCT1, EED, ASAP3, GFI1B, ALOX12B, CORO1A, IGFALS,
ZNHIT6, CIAO3, APPBP2, C2CD2, GPM6A, APAF1, GPATCH3, DCAKD, IGHM, LSR, DUSP3, FXYD3, LDB3, HLA-DRA, GPX7, ZNF79, ITGB6, GNAS, MYL9, COL5A1, CTDP1, PLEKHH3, FAM234B, AURKA, HBB,
ADAM5, H2BC5, LAGE3, EID1, HAX1, FERMT2, FGFR2, ZC2HC1C, ZNF586, FGF18, HROB, ACO2, FUBP1, BACH1, CHERP, CES3, GTF2A1, SACK1E, ALOX12, H2AC8, ACTB, DEGS1, DAXX, ARHGEF40, GABRG2,
PSME2, ATP5MJ, MAN2B1, OR7C1

Set: CPC019 A549 24H-BRD-K32568627-10.0
